# Tafamidis-Meglumine

Organism: Homo sapiens
Source: Enrichr library LINCS L1000 Chem Pert Consensus Sigs
Set type: genes differentially expressed after treatment with a drug or compound
Resource: https://maayanlab.cloud/sigcom-lincs/#/Download

Up-regulated or higher (244):
DES, S100P, PIP5K1B, PIK3R1, HLA-DQA1, ADA2, RAG1, PRKCB, CEACAM8, CCNB2, HOXD11, ERH, CCR7, FCN1, RASA4, CHD9, FGFR3, DLST, SH3YL1, PPOX, ALDH5A1, ARHGEF40, TFDP2, PDP1, ROGDI,
AURKB, TXNIP, IDH2, SLC4A1, NKX3-1, LMO4, RNASE3, RETN, TJP3, ACTN1, SPTSSA, SLC22A4, HBD, GNA11, SNCA, ALAD, CST7, HDHD3, SEMA3C, S100A9, BSPRY, LY75, LITAF, CAMK2N1, MLXIP,
KDM3A, NT5DC2, OLFM4, CDH2, BPI, CD27, GCA, TPSAB1, SLC6A8, DACH1, SPARC, SPAG4, TCF4, PFN1, PHYH, CD2, RETREG1, LRRC23, UAP1, UXS1, ACP6, CLU, TPSB2, EPHA3, PRMT1,
NOSIP, CD52, RGS10, NME4, RAD23B, TLE5, CXCL8, CD247, SLC25A36, SIDT1, MUC1, ETHE1, FAM171A1, DEFA4, MYB, SLC25A12, EIF5, ITK, CSGALNACT1, IKZF1, JAM3, OAT, RELB, MMP8, PRKCA,
CENPU, IL13RA2, TNC, MICAL2, ZBTB18, CHI3L2, CDS1, HSD11B2, AUTS2, RNASE2, PLTP, TPD52L1, WWOX, ZCCHC14, GAS1, IQGAP2, PLAUR, SLC26A2, FCMR, SERINC5, MNDA, SORD, SEC62, F5, FGF13,
SSBP2, C1QTNF3, MS4A3, CEACAM6, USP7, CLMN, CHPT1, CTSS, LYZ, ZNF274, MPO, DLK1, FYB1, KRCC1, RNF167, MSMB, LSM7, METRN, BMP4, NEBL, LTB, GALNT12, TOB1, NFATC3, LEF1,
PRUNE2, CCL5, CD3D, EIF5A, CNN1, POU4F1, CLC, QPCT, CAMP, PCNA, SELL, GOLM1, PGLYRP1, ANXA3, LTF, SCGB1A1, FUCA1, PRPF4, STK39, PCP4, CD82, ARHGAP15, SORL1, HLA-DPB1, MLF1,
CYP4B1, PDPK1, MYO5C, LCN2, S100A12, RDH11, ITGAE, LGR5, ARRB2, IL2RG, PRG2, AHSP, LUM, MEPCE, SMAD1, MAN1C1, DNTT, CLEC11A, RNH1, CIAO3, GNAS, FBLN5, SPOCK2, SLC44A4, LRRN3,
G0S2, TRAF3, WFDC1, ALOX5, SEMA4D, CRISP3, PROM1, CD3E, ELANE, TCL1A, S100A8, HACD1, AZU1, COQ8A, TNFAIP3, HLA-DRA, IGFBP5, IARS2, EAPP, ABITRAM, CKB, GALNT2, HIVEP2, PLBD1, CYBA,
BBOF1, STUB1, BRD2, MXI1, ALDH1A3, MAL, CXCL1, ALOX5AP, SPOCK1, PEG3, CYTL1, FAM162A, ALAS2, MXRA7, POMZP3, EHF, PRTN3, ROBO1, RRS1

Down-regulated or lower (244):
ACAA2, ACSL4, ADGRF5, ADGRL4, ADIRF, AGTR1, AHNAK2, AHR, AKR1C1, AMIGO2, ANGPT2, ANO1, ANXA10, APOLD1, AQP1, AREG, ARNT2, BBOX1, BEX1, BHMT, BHMT2, BICD1, C1QA, C1QB, C4BPA,
CA12, CALCA, CALCRL, CAPRIN2, CARD10, CASP1, CCDC68, CD40, CD93, CDH5, CHAC1, CHST15, CLCN4, CLEC2B, CLEC3B, COL3A1, COXFA4L2, CPE, CRABP1, CRP, CTNND1, CXCL10, CXCL11, CXCL14, CXCL2,
CXCL9, CYP26B1, CYP3A5, DCLK1, DDX21, DEPP1, DLC1, DNAJA1, DNAJA3, DNAJB6, DNM1L, DOCK4, DPP4, DSC1, DSG1, DST, DUSP1, ECHDC3, EDNRB, EEF1A2, ENOPH1, ENPEP, EREG, ETS2, EXT1,
EZR, F2RL1, FCGBP, FGD6, FGL2, FKBP1B, FLT1, FMO1, FUT1, GC, GJA1, GLA, GMFB, GPR88, HABP2, HAL, HOPX, HSPA1A, HSPA5, HSPA6, HSPA8, HSPB8, HTATIP2, HTR3A, HTRA1,
ICAM2, IDO1, IFI27, IFIT1, IFIT3, IGF2BP3, IGFBP4, IGFBP6, IL18, IMPA2, INHBB, ISG15, ITGA7, ITSN1, KCNJ2, KCTD12, KDR, KIF1A, KLK5, KRT1, KRT14, KRT17, KRT2, KRT8, L1CAM,
LAMB3, LAMP5, LAT2, LDOC1, LGALS4, LMO3, LPCAT1, LPL, LRP8, LY6E, MAFB, MAP3K7CL, MAST4, MCTP1, MET, MT1E, MTCL1, MYOF, NNMT, NPY1R, NRG1, NSG1, NTRK2, OLFML2A, OSBPL10,
OSBPL3, P3H2, PAPSS2, PBX3, PCDH17, PCK1, PDGFD, PDGFRL, PDZD2, PDZK1, PELI1, PIEZO2, PIGB, PIR, PKP2, PLA1A, PLAAT3, PLEKHA5, PLIN2, PLK2, PLS3, PLXNA1, PLXNA2, PNMA2, PODXL,
POLR3G, PON3, POSTN, PPARG, PPL, PSMF1, PTEN, PTHLH, PTN, PTP4A3, PTPRE, PUF60, RABGGTB, RBM6, RFTN1, RGS16, RNASE1, RP2, RTN1, RTN2, SAMSN1, SCGB1D2, SCGB2A1, SCGB2A2, SEC14L1,
SEL1L3, SEMA6A, SERPINB5, SFRP4, SFTPA2, SLC20A1, SLC38A4, SLC39A6, SLC43A3, SLC4A7, SNX10, SPINK1, SPON2, SRGN, STS, STX3, SUV39H1, SWAP70, TFF3, TFPI, THBD, TIMM22, TLR4, TM4SF1, TM4SF4,
TMED5, TMEM176A, TMEM176B, TNS3, TPBG, TSC22D1, TSPAN3, TTN, TUBB2B, TYMP, UBR4, UGT2A3, UGT2B4, VNN1, WASF1, WDR13, YME1L1, ZBTB20, ZW10
